# XYLB

Organism: Homo sapiens
Source: Enrichr library LINCS L1000 CRISPR KO Consensus Sigs
Set type: genes differentially expressed after knockdown, knockout, mutation or overexpression of the named gene
Resource: https://maayanlab.cloud/sigcom-lincs/#/Download

Up-regulated or higher (245):
CD320, HOXC6, LBH, HOXA10, KRT18, CYP1B1, PDGFC, ADAM9, NAT1, RBM3, CDH1, RAD51AP1, COL4A2, SFTPA2, SRGN, SFTPC, RDH11, HHEX, MPZL2, AOC3, ACAD8, ZW10, COL4A1, TACSTD2, SOAT1,
TBL1X, ORC6, CHIT1, NEDD9, RAPGEF5, HEBP1, LTB, ALOX5, TFPI2, BPIFA1, CAV2, ACAT2, RBPMS, PCP4, TMEM135, PPARG, ARHGDIB, NDNF, C1QB, ADK, LSM5, PCNA, FXYD5, TSPYL5, RAB21,
MAD2L1, CETN2, ESPL1, SHCBP1, ELK3, MARCO, MELK, HLA-DQA1, XPO7, NXN, LMO3, GLS2, ST6GAL1, GLS, ETS1, ACP5, LPGAT1, GNAS, IL18, SFTPB, LRP8, YTHDF3, KLK2, RGCC, NUP58,
UBB, TBC1D31, EIF1AY, MALL, SERPINE2, HMGA2, CMPK1, BCAP31, MTUS1, FGG, IL27RA, FADS1, TUBB6, SPINT2, CCL18, ACKR1, PLA1A, A2M, NSDHL, UXS1, MCOLN1, PPOX, CD99, RPS4Y1, YWHAH,
RPS17, AKR1C1, DMAC2L, JPT1, CD27, PFN1, MAOA, PLN, TM4SF1, CCL19, TMEM123, LAMP3, CCND2, SORBS1, DPY19L1, ADGRG2, LPAR6, NNMT, RBX1, PMCH, PFDN4, YEATS4, CCNB2, HOPX, DHCR24,
MIF, HGSNAT, GPX3, CYP4B1, PDCD10, STEAP3, TXNDC9, OSMR, OPN3, AKR1C2, RNF38, NRP1, CPOX, TNS1, EFR3A, KIF20A, GRK5, LRRC40, TIMP3, ADGRG6, C1QA, TNFAIP8, NCAPD3, CTSH, MMP2,
CD200, GNG11, HPGD, LMOD1, MSMO1, FAM13A, ZMYM2, MSLN, CYP2A6, MCAM, VKORC1, CIT, CCDC92, TES, SPAST, C4BPA, HSPA1A, PSMA2, ADGRF5, TNFRSF21, DRAM1, DEGS1, SCGB1A1, CPA3, TBC1D9,
CXCL13, WT1, EOGT, TMEM14B, GTPBP8, TGFA, RNF6, SPTSSA, HMGB3, CTSZ, SQLE, PLAC8, KIF23, FGFR2, GABRE, COXFA4, KCNK1, HSPG2, SORBS2, SEC23A, COBLL1, APOBEC3B, PCLAF, KDM5D, CHRDL1,
TGM2, NETO2, SERPINF1, CKAP2, HMGB1, CAV1, CENPU, CPB1, DTL, DDX3Y, ARG2, ZBTB16, SFTPD, FBLN1, ABCA3, MED4, FLRT3, ACSL1, KDR, NEFH, MGP, SLC37A4, TMX4, FABP4, TNC,
NCAPH, CNN1, CCL21, RRM2, KPNA3, EPCAM, FCGR2B, SC5D, ORC1, FARP1, HOXD1, CD52, SERPINB9, RASL12, VAMP8, IGFBP2, SLC6A15, DHRS1, STK17A, RFX5

Down-regulated or lower (241):
FGL2, DACH1, WDR41, GAS1, ADM, TRIP6, APOLD1, COL9A2, CHST15, DST, YWHAE, PAK1, GPM6B, FCN1, HMGCS2, PPBP, ARID5B, BAALC, PI3, MAGEA12, LRRC17, DDX21, SPRY2, DDIT3, HSPA6,
CALML5, ZIC1, IER5, BBX, PLCE1, FOXN3, NRCAM, UBE2S, BAMBI, CAPRIN2, ATF3, MPPED2, FCGBP, TCN1, IFRD2, ZYX, PROM1, OXA1L, PARP8, RBM42, AGAP1, PLXDC1, DHRS2, CDKN1B, RBM34,
CDKN1A, LRRC59, CDC20, ACKR3, SCGB2A1, PAAF1, S100A12, MYB, RUNX1, TF, GBP2, MAGEA6, S100A9, MFAP3L, SPATA20, PFN2, EMX2, S100P, BBOX1, DSP, GLIPR1, TFF1, NEBL, PDGFRA, MYBPC1,
HOMER1, YTHDF1, SATB2, WNT5A, SCGB1D2, MNAT1, RAP1GAP2, RTN2, ID4, JUNB, GFAP, AOC1, NCOA1, TYRP1, PILRB, SGCB, DNAJB1, PSMB9, CHMP2A, VNN1, CX3CR1, EGR3, LEFTY1, GSK3B, VNN2,
MTA1, FUT9, FAM107A, PLBD1, S100A7, PHIP, COPS6, SLC12A2, CA8, IFI27, MORC4, FMO1, CA2, GPI, RELB, GNB2, SLC38A1, SMAD3, CLIC3, RHOB, DMTF1, AHCYL1, PFKFB3, ZKSCAN1, AKAP9,
GJA1, SGCE, TNNT1, PMP2, PLP1, GPR88, OSR2, KLF4, IRF1, SETD5, FXYD3, IER2, PPFIBP2, PDE4DIP, SLC2A10, ADH5, PDGFD, F2RL1, ASAP2, LTF, PIP5K1B, GPM6A, TNFAIP2, ADAMTS5, NDUFV1,
SPATS2L, UGDH, WEE1, RC3H2, CIRBP, MAP7, ECI2, RGS4, SCGB2A2, PADI2, RRAGD, CAST, RHOC, ALDH3B2, CRISP3, NOTCH2NLA, ZNF106, PTCH1, MAGEA3, FLOT1, LYPD3, SEL1L3, HAS2, HSPA2, GAD1,
FOXG1, NCALD, MBOAT7, IL20RA, TWIST1, ADAM8, NT5DC2, EGR1, PUF60, PLAT, TLE1, GSTM3, CD14, SERPINB2, PTPRD, MAGEA1, HK2, FGF1, ECM2, MYRF, GRAMD2B, MLPH, CNOT3, PODXL, TPBG,
ASRGL1, KLF9, ADD3, CA12, MAFF, FABP7, COG2, CXCL3, RAB5A, RHOBTB3, SUPV3L1, ERAP2, EIF3G, PDLIM5, DLK1, PAX6, PFKP, SEMA6A, PTPRZ1, PTX3, UGT2B28, SLC4A4, ST6GALNAC2, SORT1, ZC3H12A,
PEG10, OPHN1, TRIB2, KLRK1, ATP2A3, ABCA8, HOXB6, DIRAS3, MYOF, KLF2, SH3BGR, CAPN3, HEPH, PEG3, ITPRID2, SERPINA1
